Gene set: Integrated Motif Activity Factors GSE104537 5
Species: Homo sapiens
Database: Enrichr library RNAseq Automatic GEO Signatures Human
Study: GSE104537
Set type: genes differentially expressed between conditions of a GEO RNA-seq study

Up-regulated or higher (250):
TNXB, H2BC21, ARHGAP20, SEPTIN10, GS1-259H13.13, F2R, EDNRA, LRP11, SLC25A12, CRYBG1, MACIR, MOSMO, LYST, SVIL2P, STN1, DNAH7, ZKSCAN2, SMARCC2, COL25A1, FAM86DP, PRKCD, STAU2, SVIL, CDC14B, ACVR2B,
RP3-403A15.5, LYSMD4, PAFAH2, ZC3HAV1, YIPF1, CCDC146, IPMK, AMN1, CLDN12, HS2ST1, POPDC1, SPTBN1, AUH, SLC1A3, NMNAT2, APLP2, BORCS7, SLK, MAP3K1, CLU, ATP6V1B2, KPNA1, MBTD1, IGF2BP2, YBEY,
DYNLRB1, CNOT11, TTC32, PTK2, SRGAP3, KDM1B, RANBP6, TRIM2, CNNM1, SELENOI, RIC1, SUB1, SEC11C, ZMYND8, RTTN, RPL18AP3, PCDHB12, TBC1D4, RGS5, GTF2H2C, ELMOD2, TMOD2, PPP3R1, BCL2L11, TOP1,
RBM8A, LRRCC1, CEP97, SLC17A5, IRS1, TRIB1, PRKAR2A, FPGT-TNNI3K, ME2, CCDC82, RNF141, WNT2B, C10orf90, GNS, EFHC1, PDCD6, KRABD5, RASA3, CPT2, UBE2V2, CARNMT1, AP2A1, CIAO2A, ADAMTS15, GPATCH11,
C3, TNFAIP3, SOX5, SETD7, PRRX1, SLC23A2, NIPA1, SLC25A44, SUZ12P1, FAM124A, HOXA9, RNF114, ZMAT3, LYSMD2, PCDHB13, PPP2R1B, RMDN2, UBXN2A, CNOT1, FAM227B, SLC67A2, BTBD1, LETM2, PBX1, STAG3L1,
NXPE3, GGA2, SLC16A6, HSPA12A, DNAI3, MEGF9, LZIC, BRWD3, NRDC, GOLGA2P5, MFAP4, LCLAT1, SPAG1, ARL5A, PDSS2, KCNIP4, PTCHD4, CFAP206, FAM234B, IL33, NUDT12, IPO8, PCDHB14, EBF2, ANKRD10,
SELENOT, LMBR1, PITRM1, STK4, CDC42EP3, REL, ASXL2, KCTD12, GPAT3, RP13-1032I1.10, XPNPEP1, GPRASP3, GTF2E1, FAM20B, FAM227A, C1S, DNAH11, AKR1B10, SEC24A, CAMK2N1, SLC35B4, GTF2I, MAPRE2, ABCB10, TMEM132B,
CSDE1, DDO, EDA2R, RAB3D, SECISBP2, IQCH, FAM217B, VSIG10, CFAP54, LYN, CABLES1, SLC9A6, GAS7, APH1B, PPFIBP2, IDE, PLCG2, EYS, PRR13P5, LAPTM4B, MCOLN2, FGL2, DNAJC15, AKR1B1, PGBD3,
NBN, RP11-1223D19.1, CUBN, LBR, PRXL2C, DNM1, ANAPC13, SLC22A23, HOXB6, HMGA2, VPS33A, ELOVL4, OLFML1, ROBO2, PCDHB8, RRM2B, CA12, MYL12B, KCNJ15, KIAA1958, ACSS3, ANP32A, TAF9B, PDHX, ABHD5,
OTUD4, PARP4, GON7, NAA15, ABCA9, CEP162, CAB39, AREL1, PTPRA, GNG11, SNX29, SNED1, LIMS3, COL4A6, SMG7, TEX9, DPY19L1, EIF4EP2, AGBL2, EFNA5, ERCC3, GPR137B, TGFB2, TPCN1, DCTN4

Down-regulated or lower (250):
TTL, FTH1P23, PHF6, NID1, NACC2, GPC6, EEF1A1P22, RPS3AP6, ERI1, RCC1L, PIK3CD, CCNG1, KIF26B, RASAL2, STRIP1, AP2S1, FBXW2, ATP1B1, HYOU1, PPM1H, PPIB, QNG1, CTDSPL, RAB22A, EEF1A1P9,
CREB3, TXLNA, RP11-553P9.1, KIAA1614, MTPN, TRPC4AP, TPM2, SFRP4, GLT8D1, ERBB2, ATP8B2, FAM234A, RPIA, ARAF, CBY1, EEF1A1P13, EEF1A1P8, NBPF26, C16orf95, PSKH1, PLEKHB2, TEX2, PAK4, RPS3AP5, TFDP2,
CPD, MFAP5, RAB1A, SSR2, COL12A1, RP11-367G18.2, PCDHGA2, DOLPP1, ZNF622, TRAF3, CAPZA1, TRIM26, ATP5PB, CTD-2063L20.1, NUDCD3, CLEC3B, ARF5, TMEM98, TLE5, LGMN, KPNA6, MFAP3, EEF1A1P12, SGPP1, EEF1A1P4,
UBAP2, IFITM10, SLC2A1, SGTA, TP53I11, EPDR1, LANCL3, MTND4P35, SRPRA, RP11-692N5.2, CLSTN1, MMS19, AMER1, GBGT1, RP11-439L8.2, MOV10, DGCR2, CDK16, CNPY4, RBCK1, RP11-435I10.4, PNPO, NEO1, C8orf58, IKBIP,
PCSK7, COPS7A, FEM1A, PTP4A2, ZFAND5, PLXNB3, ATP5MK, VCL, FBXL18, RP11-624L12.1, EXT2, PLPP7, RCN2, JSRP1, N4BP1, MTCO2P2, XRCC6, IFI27L2, LFNG, TOMM20, COL8A1, NAA60, LRRFIP1, PPIC, EEF1A1P6,
MAPKAPK3, NBPF3, AHNAK, ATL3, NPM1P27, EEF1A1P28, L3MBTL2, CLCF1, FBLN2, GARS1, CTB-1048E9.7, PARN, HGSNAT, RRN3P3, SERP2, RRAS2, EEF1A1P24, TBC1D13, RP11-122G18.7, TMED3, AAGAB, CLASP2, ACTA2, SNX12, CPNE1,
CNNM4, TBC1D10A, FKBPL, EEF1A1P30, ENAH, CMTM4, AP000350.10, GFUS, ACTR1A, SPARC, FGFRL1, MYDGF, BNC1, SLC35A2, ETHE1, SLC9A1, IL10RB, RNF4, TMED4, MAGEA11, TXNIP, SERPINH1, MYPOP, RPL4P4, MICA,
CASTOR1, RETREG2, TRAM2, GCC1, EEF1A1P14, GOSR2, EEF1A1P3, TPD52L2, GPR173, TAGLN, NOTCH1, PYCR1, ROS1, NOTCH2, FBXW4, THBS1, TARBP2, OXCT2P1, HDHD5, POLR1H, PAQR7, AGTRAP, CTD-2545G14.7, TSPAN17, EEF1A1P1,
ZFYVE21, RNF44, FLG, COL5A2, RAD51D, SLC1A4, EEF1A1P16, MAP2K1, RPL7AP6, HNRNPA0, FTH1P2, HSF1, FBXO10, HDAC1, FTH1P5, CRKL, HERPUD1, EEF1A1P19, COX7A1, NFKBIA, FBXO32, PRR5L, IRX3, RP11-295K3.1, SRC,
DMGDH, NETO2, LMCD1, EEF1A1P17, ZCCHC17, NKIRAS2, API5, MAPKAP1, TMEM258, BACE1, H1-0, COX7A2L, ESYT1, PKD2, ERLIN1, PLOD1, HINT2, TGFBR1, DDX21, ATP6V0D1, SIL1, APH1A, CIZ1, CPLANE2, OXSR1
